LJP006 HA1E 24H-nintedanib-10
Homo sapiens, Enrichr library LINCS L1000 Chem Pert

Set type: genes differentially expressed after treatment with a drug or compound
Resource: https://clue.io/

Up-regulated or higher (153):
A2M, ABLIM1, ACAA2, ACAT2, ACSL3, ADCY2, AKR1C1, AKR1C2, ALDH1A1, ALDH3A2, ANXA4, APOC1, ASAH1, ASS1, BLVRB, C14orf132, C1orf115, C1QB, C1RL, C1S, CCNG2, CD24, CEBPD, CHI3L1, CLN3,
CPS1, CREG1, CTSB, CYP4B1, CYP51A1, DAPK1, DBI, DHCR24, DHCR7, DPYSL2, DTX4, EBP, ECH1, EDNRB, ELOVL6, ERG28, FADS1, FAR2, FCGBP, FDFT1, FDPS, FGFR2, FLRT3, FTH1, FZD5,
GLUL, GM2A, GNPDA1, GPNMB, GPRC5B, GPX3, GPX4, GRN, GSN, GSTA4, GSTZ1, HMGCR, HMGCS1, HMOX1, HPGD, HSD17B2, HTATIP2, ID2, IDH1, IDI1, IFI6, IFIT1, IMPA2, INSIG1, IQGAP1,
IRS2, KDM5D, KLF11, LDLR, LGALS4, LMO3, LMO4, LPAR2, LSS, MAN1C1, MAOA, MATN2, MEGF9, MGST3, MSMO1, MTSS1, MUC1, NAMPT, NAV2, NEAT1, NFIB, NFKBIE, NPC1, NPC2, NUPR1,
OLFM1, OPN3, OSBPL1A, PBX1, PEX11A, PHYH, PIR, PLA1A, PLAAT3, PLPP3, PPL, PRKAR2B, PRUNE2, PSPH, PTK2B, PYCARD, REEP1, RHOV, RNF128, RRAGD, S100A8, SAT1, SC5D, SCD, SCNN1A,
SCPEP1, SFN, SLC27A2, SLPI, SNN, SOD2, SPINK1, SPP1, SQLE, SQOR, SQSTM1, SREBF2, STOM, STXBP1, STXBP2, SULT1A1, TKT, TM4SF4, TM7SF2, TMEM97, TMSB15A, TMT1A, TPP1, TRAPPC6A, TSPAN8,
TXNIP, UBE2L6, VNN1

Down-regulated or lower (107):
EIF5A, SRM, SELL, PLOD2, STC1, PDLIM5, VAV3, DDX21, ENO1, AMIGO2, BOP1, PLAT, SLC35F2, FKBP10, TPM1, PSME4, RRP15, SLC2A1, COL1A1, PFKP, ITGAV, OXTR, LEF1, DLX2, KRT81,
TSPAN5, RPP40, KCNE4, CBFB, MIR22HG, DKK1, BNIP3, SRPX2, FOSL1, MAL, GALNT7, HOXB2, PHLDA2, SERPINE1, CYCS, EPHB2, TNFRSF12A, PGK1, ESR1, THBS1, SINHCAF, STC2, DCBLD2, PRKCH, INHBA,
FOSB, TGFBI, ADI1, ADAM12, AZGP1, MOK, CDK6, CCND1, NRG1, JCHAIN, SACS, ODC1, HES1, XIST, SOX9, SLC16A3, PLP2, HOXB6, SLC25A32, YRDC, P4HA2, NEK7, CXCL12, IL7R, CDH2,
FKBP11, LRRC17, SPHK1, PGAM1, GRPEL1, COL9A3, UAP1, GLIPR1, GALNT10, MMP2, NETO2, SMURF2, ECI2, CYTH1, COL5A1, MYCBP, STK17A, PDGFD, LIF, SNAI2, NAV3, SSR1, IRX5, LOX, EGF,
CCR7, CD99, LPXN, ADGRG1, IER3, PYCR1, TNC
